LJP006 MDAMB231 3H-CGP-60474-10
Homo sapiens, Enrichr library LINCS L1000 Chem Pert

Set type: genes differentially expressed after treatment with a drug or compound
Resource: https://clue.io/

Up-regulated or higher (61):
- PEG3 (paternally expressed 3)
- CTSZ (cathepsin Z)
- CHMP4A (charged multivesicular body protein 4A)
- FKBP1B (FKBP prolyl isomerase 1B)
- FAR2 (fatty acyl-CoA reductase 2)
- VWA5A (von Willebrand factor A domain containing 5A)
- ZSCAN18 (zinc finger and SCAN domain containing 18)
- FAM149A (family with sequence similarity 149 member A)
- HIBCH (3-hydroxyisobutyryl-CoA hydrolase)
- GALNT12 (polypeptide N-acetylgalactosaminyltransferase 12)
- RUBCNL (rubicon like autophagy enhancer)
- ADA2 (adenosine deaminase 2)
- TUSC3 (tumor suppressor candidate 3)
- ITM2A (integral membrane protein 2A)
- CDH1 (cadherin 1)
- TSPAN7 (tetraspanin 7)
- ALOX5 (arachidonate 5-lipoxygenase)
- LPL (lipoprotein lipase)
- HIP1 (huntingtin interacting protein 1)
- ARL3 (ARF like GTPase 3)
- MAGEA6 (MAGE family member A6)
- CYFIP2 (cytoplasmic FMR1 interacting protein 2)
- CXCL5 (C-X-C motif chemokine ligand 5)
- UCHL1 (ubiquitin C-terminal hydrolase L1)
- NPR3 (natriuretic peptide receptor 3)
- KDELR3 (KDEL endoplasmic reticulum protein retention receptor 3)
- COL1A2 (collagen type I alpha 2 chain)
- TBC1D16 (TBC1 domain family member 16)
- MUC16 (mucin 16, cell surface associated)
- SEL1L3 (SEL1L family member 3)
- NOTCH3 (notch receptor 3)
- PAPSS1 (3'-phosphoadenosine 5'-phosphosulfate synthase 1)
- DENND2D (DENN domain containing 2D)
- COX7A1 (cytochrome c oxidase subunit 7A1)
- CBS (cystathionine beta-synthase)
- MXRA5 (matrix remodeling associated 5)
- RAMP1 (receptor activity modifying protein 1)
- RCN3 (reticulocalbin 3)
- PCOLCE (procollagen C-endopeptidase enhancer)
- COL3A1 (collagen type III alpha 1 chain)
- TFPI2 (tissue factor pathway inhibitor 2)
- SLC1A1 (solute carrier family 1 member 1)
- MAGEA3 (MAGE family member A3)
- TFPI (tissue factor pathway inhibitor)
- PDE10A (phosphodiesterase 10A)
- CD200 (CD200 molecule)
- IQGAP1 (IQ motif containing GTPase activating protein 1)
- VCAM1 (vascular cell adhesion molecule 1)
- PSPH (phosphoserine phosphatase)
- TMEM47 (transmembrane protein 47)
- IGFBP2 (insulin like growth factor binding protein 2)
- MAN2B1 (mannosidase alpha class 2B member 1)
- GPM6A (glycoprotein M6A)
- KCNMA1 (potassium calcium-activated channel subfamily M alpha 1)
- DCHS1 (dachsous cadherin-related 1)
- RPS4Y1 (ribosomal protein S4 Y-linked 1)
- QPRT (quinolinate phosphoribosyltransferase)
- THY1 (Thy-1 cell surface antigen)
- NREP (neuronal regeneration related protein)
- SELENOP (selenoprotein P)
- HLA-DPB1 (major histocompatibility complex, class II, DP beta 1)

Down-regulated or lower (170):
CDC25A, TFAP2C, EGR2, ABCA8, SUV39H1, SNRPE, GATA3, FOXO3, HILPDA, DDIT4, CDCA4, PHLDA1, LDLR, TSC22D2, SLC20A1, NRIP1, LTF, ISG20L2, CXCR4, LRIG1, ID1, SPRY2, SECISBP2L, INSIG1, COA1,
HES1, TFF3, EMP3, GEM, AHR, BTG1, NFKBIA, WEE1, TUFT1, ZFP36L1, ADM, SCGB2A2, SCGB1D2, SMG8, HMGCS1, MTPAP, TACSTD2, KLF6, RBM15, NUP62, SNAI2, NKX3-1, CHERP, SGK1, GABPB1,
SMAD7, DDX28, GADD45B, ZCCHC2, NAV3, XBP1, CDK5R1, DNAJB1, FEM1B, JADE2, CREBBP, FOXO1, SMAD3, DKK1, TBX3, GSPT2, RRAS2, FABP5, MAFF, DUSP5, EIF4B, CDC25B, IGFBP6, KLF10, GDF15,
RLF, TGFBR2, BTG2, GTF2B, ZFP36L2, ADRB2, MT1X, SCAF8, CEBPB, ARF6, NOTCH2NLA, NET1, NXN, RPP38, COIL, NRG1, PTPRO, MSMB, FN1, TGIF1, IER5, TIPARP, MCL1, MYC, BMP4,
PHLDA2, IER3, THBS1, HBEGF, BAG3, DUSP6, HOXA1, SERTAD2, SNRK, BCL6, NUP98, SYNJ2, DCLK1, BAG5, FOSL1, RPL38, CCNE2, STX3, SERTAD3, F3, IRS2, RHOB, JUNB, RIN2, NOTCH2,
KRT14, FEM1C, CDC42EP4, PPP1R15A, SLC19A2, PFKFB3, MT1H, SCGB2A1, CCNF, TBP, KDM3A, GLUL, RPL27A, ETS2, ARL4C, NFIL3, CCN1, KLF2, MAT2A, NRN1, PLK2, YTHDF1, SLC30A1, MAFB, ADO,
FOXJ3, EGR1, SOX9, FASTKD5, KLF4, IER2, AURKA, TENT5A, SIK1, JUN, BMP2, MT1HL1, KRT6B, DUSP4, CITED2, HK2, MT1E, TNFAIP3, NXT1, CDKN1B
